TGFB1I1 KD human GSE46448 sample 1211
Homo sapiens, Enrichr library Gene Perturbations from GEO

Study: GSE46448
Set type: genes differentially expressed after knockdown, knockout, mutation or overexpression of the named gene
Resource: http://www.ncbi.nlm.nih.gov/geo/

Up-regulated or higher (297):
CROT BIVM FAM107B APOD RGL1 MMP3 LOC283070 H4C8 RAB29 CLIP4 CMBL SPOCK1 MAP1B NLK SLC29A3 ACKR1 TIGD7 KRT81 PSTPIP2 RP1L1 FLVCR1 LINC01023 DMRTA1 MUC15 SLC35B3
DLL1 PHLDA3 YTHDC2 NIPAL3 PICALM SNX12 SLC16A9 EPC1 LAMA1 RDH10 AGPAT5 EVA1A CD44 IGDCC4 FOXF2 PCMTD2 GRAMD2B LPXN SCG5 GPAT3 ERMP1 ID2 SNHG5 SPOCD1 RNA28S5
CABLES2 SOX8 IGF2BP3 PROS1 F2RL2 TM4SF18 BCL2L2 GMFG C12orf76 SLC30A2 ARHGEF3 CALCOCO1 FHDC1 ERN1 SPIRE1 SIGLEC14 VAMP4 ALDOC PDGFC CDH13 BEX2 CHGB MTARC2 MAP6D1 PCSK1N
EDNRA MED28 AXIN2 TIMP3 ZMAT3 STING1 TMEM268 GARIN5A ADSS2 COQ8A WDFY1 IL32 TBC1D10C KRT34 SLC30A3 OAF FAM234B SPATA2 LMO2 CATSPER1 SNAP91 ANXA4 NPAS2 FGD5 CPXM1
FTH1 FAM218A ACTG2 ANKRA2 LY96 SLC25A37 ITPRID2 GRAMD4 CEBPG TSPAN10 LIPA HECW2 MLKL BGN TMEM171 GPR27 PCYOX1L MIMS2 EBI3 SCRG1 GDF15 RASA3 TGFA HOXA5 VAT1L
CYGB PLCL2 SFRP1 TSPAN13 MARCHF4 KLK6 MT1G DRAM1 IGFBP7 SMAD6 BCL2L1 SLC47A1 TXNDC15 ENDOD1 SEL1L3 HOXB5 LEF1 CTH MR1 SGSH CCL2 ITGA2 CDO1 OLAH DISP2
WIPI1 WDR26 GPHRB FLJ41455 IFIT5 LOC101926963 ABHD5 SNPH SLC6A15 TFF2 CPD CDH10 LCP1 DLC1 CACNA2D4 CPNE8 MMP9 YPEL2 WNT10A GABBR2 ATOSA LACTB2 HOXA11-AS NFYC-AS1 ESM1
CEP41 ANTXR2 HMOX1 TM6SF1 PGAP4 GFPT2 GPCPD1 KLHL21 ACTA2 GABRA5 UNC5B PLA2G4C COL13A1 ZFYVE26 SEC24D SLC9A1 NPL CDX2 KCTD18 APBA2 HTRA1 DCBLD2 DCLK1 VIP LOC729860
GNG4 PPM1D UBR3 MTHFD2 WNT3A UST ENG TLR4 JMY CDHR1 ARL2BP HTN1 ZNF674-AS1 C11orf71 SNAI1 RNA18S5 PI3 CST7 C1RL-AS1 NAP1L5 SH3TC1 BEX5 NRP1 ADGRL4 MGP
EDA2R GNG11 FAM167A DRAXIN MANCR DMAC1 TRIM61 SLC22A15 CIBAR1 CD70 TSPYL4 PSPH ELOVL4 DRAM2 GCAT ADCY9 IRX4 INHBE LIN7A A2M FAS TRIM22 KCNA5 PIK3IP1 SRGN
VPS35L CTHRC1 SNX25 PAPLN RENBP EFNB1 BLACAT1 ANOS1 HTN3 GUSBP5 SEC24A MMP10 AKAP1 SESN2 CASC15 HOXD1 VEGFC LRCH2 SESN1 REEP5 COLEC12 NUPR1 RRAGD ABCC3 GCNA
SUSD6 FRMD4A ZDHHC15 TENM4 TNFRSF14 TNFRSF11B OPTN ARMCX1 SUGCT PXK ZNF630 SH3GL2 TNFRSF9 TRIB3 NAV3 DNAJC12 CYTL1 MAST4 H2BC21 LINC02875 TRPC1 SLC38A6

Down-regulated or lower (302):
SHOC1, DNM1, FTO, KIF22, CENPA, DDIT4, TGIF2, NINJ2, BLOC1S5, IMPA2, KRT75, DNAAF3, SELENOI, DTL, DARS2, RRM2, DNAJC1, UBA2, NFIB, CHSY3, TASP1, TXNDC12, DNAL1, ZXDB, NAA38,
RRM1, MKI67, LOC727924, SLC38A9, ENO3, RAP2A, AMOT, MRPL17, PLCE1, YBX2, PID1, NCAM2, LEPROTL1, MAGEA12, PPAT, CCDC88A, ANKRD46, LPAR5, APOLD1, PMP22, RIMS2, TICAM2, TMEM14A, H1-10, RAB26,
SYNPO2L, RNF4, AHI1, RNF103, PAFAH1B1, CASTOR1, KIF14, GSTM4, IGFL1, CCDC152, FANCI, TLCD1, RUMY4, HNRNPL, ARL15, GAS2L3, TK1, LSM14A, PTTG3P, CDC20, TIFA, AP5M1, DBNDD1, PKMYT1, NDFIP2,
COMMD8, SLC29A2, C2CD5, CORO1C, CCN1, LRRC57, RNASEH2A, CCDC62, HAT1, PLEKHA7, ABHD3, CENPU, CMTR1, CRIP2, RFWD3, VPS4A, GADD45B, PDGFRA, HMGB2, SP110, OR4N2, NES, MOB3B, PM20D2, RNF182,
PIMREG, DUSP1, COLGALT1, CCP110, KLHL8, NAALAD2, HAPLN1, COL8A1, TEDC2, WBP1L, FAM89B, CDCA3, SPC24, SMIM13, ADAMTS6, LMCD1, TCF4, NLGN1, CCDC74A, CNTNAP2, CCDC3, C1QTNF3, TUBA4A, MXD3, SUCLA2,
NREP, TACC3, SRSF7, P3H2, ARHGAP28, PIM1, ZSCAN5A, YWHAG, ALKBH8, CLIC3, BROX, BTD, TGFB1I1, CCDC24, PCNX4, ARHGAP33, IQCK, ZNF91, HES6, OTUD6B, RGL2, DHRS2, RAB8B, H4C3, TET1,
SAMD1, SNORD16, VTA1, RND2, ESPL1, ITPR3, CDH12, ATP6V0A2, CTSV, SPACA9, MTX3, TMSB15A, NECAP2, LZTFL1, OXCT1, POLD1, VLDLR-AS1, TUBA3D, LINGO2, TMEM176A, CMPK1, COQ10B, KNSTRN, HJURP, CLASP1,
FAM204A, ITGB3BP, TGFB2, CENPM, DDX39A, SHLD2, SLC44A3, ADAMTS3, EIF2S2, PDK4, KRTAP13-2, CCHCR1, ARHGEF39, MYC, MFSD6, EGR1, TNNT2, PAFAH1B3, VBP1, INTS2, SYNJ2BP, VAMP3, COBL, COX7A2, POLR2J,
RNASE4, PARVG, CENPE, SLC6A16, PSRC1, CUEDC1, EIF4H, CCL20, FGFR4, TNNT1, INTS8, CHRNB1, CPT2, SLFN12, HSP90AB1, DUT, EGR2, ATP10B, AZIN1, RAVER1, TUBA3E, SLC2A4RG, CHTF18, KIAA1210, EDN1,
FZD3, CALU, BAIAP2L1, RECQL4, COL4A4, SCARNA23, ECT2, TNNC1, PPP1CB, ASPM, ANKRD13A, NUDT1, MAPK1IP1L, SNORD17, SESN3, NDC80, PKN3, PLS1, NOTCH3, SCX, KPNA5, SAPCD1, PDE6D, MICAL2, TLCD4,
FERMT2, TMEM100, UBE2C, BRCA1, LAMB2, SEMA6A, DIP2C, SLN, FKBP3, SERTAD4, SFN, KAZALD1, KIF20A, CDC25C, BNC2, SPINK13, ST13, EDN2, EXOC5, PTBP2, SNAI2, SLC39A10, FGFRL1, SPAG5, HS2ST1,
PBK, PGBD1, CXCL14, LSM6, TRIL, PDLIM7, ATAD2, KIF24, BHLHE40, PRR11, SAPCD2, FAR1, SLC37A4, TAF1D, EXPH5, E2F2, COL3A1, USP37, CENPN, LGALSL, MIAT, TUSC3, CMTM6, CANT1, UBA6,
OR7A5, TUBA3C
